Gene set: Genomics Non-Nf2 Meningioma Development GSE156211 2
Species: Homo sapiens
Database: Enrichr library RNAseq Automatic GEO Signatures Human
Study: GSE156211
Set type: genes differentially expressed between conditions of a GEO RNA-seq study

Up-regulated or higher (250):
KRT7, SH3RF1, PRRT1, CCNYL1, LDLRAP1, CLU, SMAD6, PNMA2, DMPK, CDH11, KIF21A, PPT2, CALHM5, GRK5, LMOD1, CRYAB, PLCB4, ADAMTS5, CPQ, ADIRF, DGKI, MRAS, LUZP2, NPR3, NTN4,
POTEJ, FGL2, MEGF6, COPZ2, LOX, LOXL1, PENK, SCD5, HGSNAT, TBC1D19, AHCYL2, ERCC6, PYGB, ADAMTSL5, MYO1B, EML1, MEDAG, KCNMA1, RAB11FIP5, FHL1, PAQR5, MPZL3, PMEPA1, PHACTR2, SYNE1,
CDH6, IGFBP4, SQOR, ARHGEF10L, ENPP4, CASZ1, PLCB1, DDAH2, COL4A3, LHFPL6, ANK1, MITF, NT5E, ADAM12, PPP2R2B, DAGLB, MFAP5, CLEC3B, SIX1, STK38L, KHDRBS3, FGD4, SEMA3C, SMIM14, STAC,
SYNGR2, CLDN1, PAPSS2, FBN1, UGDH, MTHFD1L, FST, AHR, ABCA3, HHIP, NEGR1, ENAH, SLC22A23, PPP1R9A, SDC2, EHBP1L1, RPSAP53, COL4A4, CD81, HMCN1, SIX2, RAB23, GNA14, MAMLD1, RIPK4,
CDC50B, KCNK6, CLIP4, SELPLG, TMEM170B, LBH, KRT33B, DAB2, MARCHF4, SCUBE3, CDH8, SPINT2, RHOJ, RASIP1, NRN1, PDE3A, CAMK2N1, CTNND2, NPDC1, TOM1L2, DGKA, NIPAL3, PLA2R1, DLGAP4, PPM1H,
STAT1, OCIAD2, SLC12A6, ISLR, PDE1C, STS, EBF3, TPM1, RECK, ATOSB, PITPNM3, IGFBP3, TLE4, PLCXD2, NEK7, THBD, HSPB8, B4GALT4, PRSS23, PDE1A, TPTEP1, SH3D19, OSBP2, EPB41L1, FERMT2,
KAZN, CHST3, MPP7, SLIT3, HHIPL1, DAB2IP, BPGM, ABI3BP, LMF1, PACSIN3, TBC1D8, MYOCD, SBSPON, PLEKHG5, KCNQ5, EGFLAM, PLCE1, TUFT1, EMB, PYROXD1, CMKLR2, PRRX1, TNFRSF11B, TACC2, MEOX2,
CLTB, PLPP3, IRAG1, CD59, TPRG1L, DNAH8, PPP3CC, LDAF1, GJA1, ITGB4, ITGBL1, HSD3B7, TLR4, KCTD16, HERC4, GREB1L, TTC9, GPC4, KLHL13, MSRB3, RNF141, SAMD5, COL4A6, SNX25, AP1S3,
NGF, VAMP8, MAP2K3, YIF1B, SPRYD3, ENTPD6, CPEB2, NHERF2, PLXNA3, ELAPOR2, HECW2, SMURF2, EDNRA, NID2, SLC1A1, TBX18, GALNT1, RIMS1, GSTM1, SPIRE1, CDK6, RDH5, CPNE8, XYLT1, CELF2,
LRRK2, INF2, PDLIM2, PERP, PODXL, TSPO, SLC4A4, NHERF1, COX7A1, JAG1, LMO2, MTND4P12, SESN3, ALPK2, ATP8B2, HECTD2, PAK3, MN1, PRG4, SLC36A1, HSPB2-C11orf52, KCTD20, RDH10, ASS1, CAB39L

Down-regulated or lower (250):
ABCC4 AC244489.1 ACAA2 ADAM19 ADAMTS12 ADGRE2 AGTR1 ANP32A ANP32B ANP32E ANPEP APCDD1L ARAP3 ARHGEF26 ARHGEF3 ARL13B ATF7IP ATL2 B3GNT5 BORA C1QTNF1 C1R C1RL C1S C2CD5
CAMK4 CARHSP1 CDCA7 CDKN2A CEMIP2 CEP192 CERKL CERS6 CFDP1 CFI CH507-9B2.5 CHD1 CHN1 CLDN11 CLEC14A CNTRL COLEC12 COLGALT1 CYB5A CYGB DBF4 DDIT4 DENND2B DHRS3 DNAJC22
DNM1 DPYD DUT E2F2 EFNB2 EMID1 EPAS1 EPHB2 ERAP1 EVI2B F2RL1 FAH FKBP5 FMNL3 FOXF1 FSD1 GFPT2 GGH GGT5 GLI3 GNG2 GPC6 GPR63 GRK3 GSTT1
GYPC H2AZ1 H6PD HDAC1 HIP1 HLA-DPA1 HNRNPA3 HNRNPD HOXA6 HOXA7 HOXA9 HOXB2 HOXB3 HOXC6 HOXC8 HS2ST1 HS3ST3B1 HS6ST1 HSD11B1 IFI16 IGF2BP1 IGF2BP3 IL15RA IL1R1 IL27RA
IL2RB IL31RA IL6ST IMPDH1 IP6K3 IRAK3 ISL2 ITGA2 ITGA4 ITPKA KCTD3 KHDRBS1 KIF13B LAMA2 LBR LIFR LIMK1 LITAF LPCAT3 LRRC8B LRRC8C LXN MACROH2A2 MAGED4 MAP3K5
MARCKSL1 MBOAT1 MCAM MCMBP MDC1 MDFI MDK MEIS1 MOV10 MT1L MT2A MTF2 MYH10 MYLK MYRF NAMPT NASP NDRG4 NECTIN2 NES NETO2 NFKB1 NFYB NIBAN1 NNMT
NR5A2 NRIP1 NRP1 NRP2 NUDT21 NUP54 PARP1 PAXIP1 PBX1 PDGFRA PDLIM1 PDS5B PGM2 PHC2 PLCXD1 PLEKHA5 PLEKHA7 PLIN2 PLSCR1 PPAT PPT1 PRKD1 PRPF38A PSMB9 PSME2
PTER PTGER2 PTK7 PTPRE PYGL RAB20 RAB27A RAC2 RAD21 RASSF5 RBBP4 REC8 RFC1 RHOBTB3 RMI2 ROBO1 ROR2 RP11-1070B7.3 RP11-159J3.1 RPA3 SALL2 SAMHD1 SCRN1 SDC4 SEMA4B
SEMA4C SERPINB9 SERPING1 SEZ6L2 SH3BP2 SINHCAF SKAP2 SLC12A8 SLC20A1 SLC25A13 SLC35F2 SLC43A1 SLC43A3 SLC44A1 SLC7A2 SLF2 SMARCA5 SMC3 SMIM3 SNAP25 SNRNP40 SPECC1 SRGAP2B SRPX SSBP3
STMN3 STXBP2 TACC1 TANC1 TAP2 TBC1D1 TBX5 TCF4 TCOF1 TENM3 TFAM THEMIS2 TIGD2 TMEM98 TNFRSF1B TNS3 TOP1 TOX2 TPST1 TRABD2A TRIM14 UBALD2 UBE2L6 VWA1 ZYG11A
